# AB-10-RE65_0.1uM

Organism: Homo sapiens
Source: Harmonizome dataset NIBR DRUG-seq U2OS MoA Box Gene Expression Profiles
Set type: drug perturbation
Association: gene-drug perturbation associations by differential expression of gene following drug perturbation
Measurement: gene expression by RNA-seq

Dose=0.1uM, 3-Hydroxy-4-[6-[methyl-(2,2,6,6-tetramethylpiperidin-4-yl)amino]pyridazin-3-yl]benzonitrile, splicing modulator targeting RNU1-4, SNRPC, RNU1-3, RNU1-2, RNU1-1 (Novartis, 136253042)

Increased expression (8):
- VAPA (VAMP associated protein A)
- RPL41 (ribosomal protein L41)
- KRT81 (keratin 81)
- APRT (adenine phosphoribosyltransferase)
- JPT1 (Jupiter microtubule associated homolog 1)
- MYL2 (myosin light chain 2)
- TAGLN (transgelin)
- UQCC3 (ubiquinol-cytochrome c reductase complex assembly factor 3)

Decreased expression (6):
NME1-NME2, FAM3A, ST3GAL2, DHRS2, ELAVL1, ID1

Link: https://pubchem.ncbi.nlm.nih.gov/compound/136253042
